CPC013 HA1E 6H-BRD-K41925105-10.0
Homo sapiens, Enrichr library LINCS L1000 Chem Pert

Set type: genes differentially expressed after treatment with a drug or compound
Resource: https://clue.io/

Up-regulated or higher (131):
C5, CAPRIN1, HEMK1, HINT1, LOX, CYP51A1, SSTR3, CFH, CCND2, ITGA7, PRNP, UBQLN2, POU3F2, SLC22A1, CEP104, ZNF83, CCDC15, PLXDC1, HUNK, SLC14A2, IGHM, NBR1, PNMA2, ZNF586, EMC7,
GET1, ARHGAP33, ZNF862, DTNA, RFC2, MNAT1, SMNDC1, DMWD, KLHL26, DTL, ADH5, DSG2, UBE3B, ARIH1, ALG8, NOX4, NR0B2, RPL18, ARSD, APMAP, TMEM132A, ESR1, PPP1R14B, SYNRG, EN1,
TAF4, RFPL2, SOX11, RFX1, TM4SF1, HDAC6, ZKSCAN5, NPHP4, FOXC2, TBC1D1, CCND1, DPM2, EZH2, PTK2B, MEIS3P1, ARHGAP35, NUDT21, COPZ2, DICER1, SLC29A1, ZSCAN5A, AQP1, ZNF10, HOMER2, ZSWIM1,
NCR3, CD44, HLA-DRA, ITGA2B, RTN3, GPR107, LDLRAP1, GOLGA2, TMEM230, SMYD3, PHGDH, PHKB, HSPH1, TOX4, GUF1, CBLL1, ERC2, NREP, PLXNA1, UCP3, AMDHD2, HAVCR1, FAM149B1, MAP2K2, TBC1D16,
FBXL12, GRIK1, MELK, HSP90B1, ADCYAP1, ENTREP3, PTMA, BATF, CCL25, CACNG5, NPAS2, DPF2, CASP6, MTMR7, BFSP1, CARMIL1, CTF1, DVL1, AURKA, GJB3, SPAG7, PCLAF, CA4, PLCE1, EAPP,
CD28, TAF6, UBE2C, EDA, ZNF821, TMEM97

Down-regulated or lower (55):
- ADM (adrenomedullin)
- AICDA (activation induced cytidine deaminase)
- AKT3 (AKT serine/threonine kinase 3)
- ALDOA (aldolase, fructose-bisphosphate A)
- ARHGAP25 (Rho GTPase activating protein 25)
- ARL3 (ARF like GTPase 3)
- ATP2A3 (ATPase sarcoplasmic/endoplasmic reticulum Ca2+ transporting 3)
- B3GAT1 (beta-1,3-glucuronyltransferase 1)
- BABAM2 (BRISC and BRCA1 A complex member 2)
- BBS4 (Bardet-Biedl syndrome 4)
- BECN1 (beclin 1)
- BGN (biglycan)
- BLNK (B cell linker)
- BTC (betacellulin)
- C2orf72 (chromosome 2 open reading frame 72)
- CACNB1 (calcium voltage-gated channel auxiliary subunit beta 1)
- CAPN3 (calpain 3)
- CCDC85B (coiled-coil domain containing 85B)
- CD27 (CD27 molecule)
- CDC42BPA (CDC42 binding protein kinase alpha)
- CENPM (centromere protein M)
- CEP135 (centrosomal protein 135)
- CLEC1B (C-type lectin domain family 1 member B)
- CNTFR (ciliary neurotrophic factor receptor)
- COLGALT2 (collagen beta(1-O)galactosyltransferase 2)
- COPB2 (coat protein complex I subunit beta 2)
- CPNE1 (copine 1)
- CREB1 (cAMP responsive element binding protein 1)
- CRYZ (crystallin zeta)
- CUEDC1 (CUE domain containing 1)
- DDX3X (DEAD-box helicase 3 X-linked)
- DNAJC9 (DnaJ heat shock protein family (Hsp40) member C9)
- DPT (dermatopontin)
- EGFR (epidermal growth factor receptor)
- EGOT (eosinophil granule ontogeny transcript)
- EPHB1 (EPH receptor B1)
- ESS2 (ess-2 spliceosome associated protein)
- FEV (FEV transcription factor, ETS family member)
- GPATCH8 (G-patch domain containing 8)
- GRIN1 (glutamate ionotropic receptor NMDA type subunit 1)
- HLF (HLF transcription factor, PAR bZIP family member)
- HLTF (helicase like transcription factor)
- LBR (lamin B receptor)
- MAPKAPK2 (MAPK activated protein kinase 2)
- NGRN (neugrin, neurite outgrowth associated)
- NMT1 (N-myristoyltransferase 1)
- PGRMC1 (progesterone receptor membrane component 1)
- PRKAR1A (protein kinase cAMP-dependent type I regulatory subunit alpha)
- PRKAR1B (protein kinase cAMP-dependent type I regulatory subunit beta)
- RASGRF1 (Ras protein specific guanine nucleotide releasing factor 1)
- SCP2 (sterol carrier protein 2)
- STAT3 (signal transducer and activator of transcription 3)
- TERT (telomerase reverse transcriptase)
- TJP1 (tight junction protein 1)
- TP53BP1 (tumor protein p53 binding protein 1)
